Organism: Mus musculus
Source: Enrichr library SysMyo Muscle Gene Sets
Set type: genes differentially expressed in disease samples or models against controls
Resource: http://sys-myo.rhcloud.com/

Up-regulated or higher (195):
Mybph Usp28 Mirg 0610009L18Rik Man1a Nol3 Tbca Cox19 Ca14 Vma21 Zfp52 Calml4 Tmem38b Lnpk Rab11fip5 Scube2 Tmem250 Ctsz Wrap73 Atp6ap2 Cilp Fbln2 Egln3 Gprc5b Cast
Pdcd6 Camk2d Atrnl1 Ldaf1 Serpinb1a Emc10 Ctnna1 Ppfibp1 Mrps34 Rnf115 Rps6ka3 Psd3 Nudt14 Camk1d Acot10 Abcg2 Klhl29 Ltbp1 Hcfc1r1 Dcun1d5 Cpne2 Cetn3 Cnksr1 Rfx5 Slc25a24
Opn1mw Gca Hsd3b7 Lancl1 Lmo7 Ninj1 Anxa4 Edem1 Myom2 Ctnnbl1 Inca1 Hspa2 Pon3 Amhr2 Dennd5a Popdc1 Ifnar2 2310068J16Rik Anxa1 Eid2 Cyp4f13 Atp1b4 Sln Lyrm4 Snap47
2900093K20Rik Slc25a17 Dis3 Cacng1 Uchl1 Arl8b Mob1b Ctxn3 Ahnak Sgcg Cyld Tspo Mettl15 Tnfrsf12a Micall1 Eda2r Tjap1 Ankrd61 Tlr4 Rrad Nxn Slc47a1 Gm28050 Ttc9 Pttg1ip
Pacsin3 Fam241a Nudt16 Rras Stmp1 Myo5a Capn2 Acot9 Lrrc3b Osbpl3 C030034I22Rik Pde6d 2300009A05Rik Lrp11 Fhl1 2310022A10Rik Abcb1b Yjefn3 Pde8a D2hgdh Csrp3 2310015K22Rik Serpinb6a Tpbgl Rps19bp1
Pgm5 St6galnac4 Chchd4 Gm13889 Bltp3b Dram1 Gid8 Arfgap3 Mpzl3 Galnt7 Prkar1a Bex1 Tceal7 Brk1 Popdc3 Mvp Prkd1 Trp63 Prune2 Bcdin3d Fsaf1 Stx4a Irf5 Dapk2 Nans
Gm11517 Tln1 Trir Micu2 Nfatc2 Arhgap44 Asb11 Arpp19 F2r Etl4 Phlda3 Plekha1 Ccdc192 Actn2 Hprt1 Diaph1 Tiam2 Mss51 Tdrp Htatip2 Lrrcc1 Plekho1 Yap1 0610040B10Rik Gabbr1
Xbp1 Spcs2 Isca2 Tmbim1 Eid1 Uvrag Ahnak2 Itgav Pigx Mknk2 Tceal8 Ntaq1 Neu2 Mb Fam171b Enah Meg3 Fst Arl6ip5 Stau2

Gene set: MGS1143 Murine EDL muscle myotonic dystrophy HSALR model v WT GSE24920
Study: GSE24920
